Perturbed factor: NR2F2 (DataSet_03_202)
Organism: Homo sapiens
Source: KnockTF
Method: differential expression after knockdown or knockout of a transcription factor or cofactor; direction is not given

Most changed genes, in the source's order (500):
IL12B, CDR1, GCG, PCDH8, TBX22, DENND1C, PDE6C, CLRN3, DSG4, CNGA3, CAGE1, CDH20, FNDC11, CABP2, CHRM2, MYBPH, OR2L13, PPEF2, ZSWIM2, DEFB125, ENPEP, LY6D, CNTNAP3, ZNF750, PLXNB1,
DMBX1, GALNTL6, FMO9P, SCGB1D2, SERPINA7, PTPRCAP, RD3, GAGE1, HTN3, TFAP2D, MPIG6B, TM4SF20, IQCF3, TERB1, GPR45, MYOT, TTC9B, H2BC1, SLC10A4, C15orf32, ATXN8OS, ODAD1, NPTX2, RAPSN, KRTAP4-4,
CALCB, CCDC122, GRHL3, LRRC4B, WWC2, PDCL2, BTNL8, GPIHBP1, KRT80, SLC22A1, SPN, S100A8, CRTAM, MYH4, VWDE, CSN1S1, GLRA1, TCHH, KRTAP4-11, NEUROG2, HLA-DQA1, CAPZA3, ELOVL7, DPY19L2P4, PHOX2B,
OR8D2, ORM1, ZNF674, ABCG5, PAEP, ALDH3A1, TEX101, NTSR2, FETUB, S100G, LTC4S, AOX2P, CYTL1, CDKN2B-AS1, FAM66D, TMEM88, SNAP91, TGM7, SOX18, IL3, LGALS12, C3orf22, IGFBPL1, LRRN1, NOX3,
ADCY4, EGLN2, OR10A3, FCGR1A, CTCFL, DQX1, LCK, SIRPB2, OR12D3, FBXO43, TAS2R1, NKX6-1, GABRA6, SLC5A2, CDK18, IFNA7, KRT5, CPA1, IFNA8, PKD1L1, HYAL4, STAG3, GOLT1A, PRM3, CD207,
TLX3, PCK1, RTN4RL1, LIPC, COLCA1, CALR3, SLC46A2, C9, LECT2, ZP2, SPATA46, UPK3B, NAPSB, AKR1C4, CLDN4, POU6F2, FBXL8, PGLYRP1, SPDYA, CLCA3P, KRT76, MYOD1, BTBD17, MET, ZNF530,
GLRA2, MEP1A, ZNF157, LDHAL6B, ADAD2, PRG4, ZNF883, LRFN2, LOC338963, MLNR, KIAA1614, CX3CR1, DGKK, DYDC1, TAS2R5, SPACA1, PKD1L1-AS1, GPR18, PROC, GPR83, ALX1, LRRTM2, CD3G, IFNK, BMP3,
SLC2A4, LRRC25, SUN3, SLC28A1, KCNA5, KLHL1, SLC35F4, DEFB132, MMP21, MPDU1, LOC100130700, TAS2R4, CLEC3A, CD180, CRYGN, POLR3E, CLCA4, AVP, FCAMR, MGC16025, NR2F2, MYL7, GOLGA6L6, TBC1D10C, KRTAP4-3,
LMAN1L, JAKMIP3, LOC100128164, FABP2, PTK2B, WNT7A, PLA2G4D, FAM9A, DKK4, NDST3, FAM186B, ICAM5, GZMB, LYPD5, SLC8A2, MS4A5, IZUMO1, SCNN1D, GCM2, TAAR8, LMOD2, TAAR5, VTCN1, PRAM1, KCNH1,
CD7, OR4D2, PANX3, C11orf65, OR5P3, DLGAP3, MSMB, BRME1, SBSN, SLN, HIGD1B, EPOP, BPY2, CST5, IL9, KRT77, REG1B, CA2, BTNL2, LEP, DKFZp434L192, GABRG2, CLDN9, RAB39B, FAM9B,
PPY2P, PTPRT, MCF2L2, AFMID, CES1P1, CNDP1, FAM110C, CCDC190, TMC1, DRD5, CHRM4, RLBP1, RGL4, STOML3, LINC01587, FOSB, TDRD1, TAAR1, CLDN16, FBXO27, IFNG, CYMP, TNFRSF10A-DT, TIGIT, CD72,
CA3, SPG7, KRT83, ZCWPW2, RFX6, PCDHA5, TEKTL1, SEMG1, CLEC5A, LMX1A, CYP2A13, LHX5, MARCO, LINC02915, TREH, IL25, SLC18A2, MORN5, LOC286083, FAM167B, GUCA2A, CNNM4, CELA3B, RNF217-AS1, ACSM3,
DCHS2, SPATA31G1, TRPC5, GAL3ST3, SHF, LRIT1, CXCR5, ZNF442, REG1A, HFM1, ANKRD31, PDZRN4, CXCL13, RAB25, CNMD, CFHR4, MRGPRX3, SMTNL1, RBP3, RPTN, DISP2, EBI3, DEFB122, NELL1, MAGEA12,
ENPP6, FGR, ANKRD1, NPBWR1, XAGE2, GSX2, R3HDML, AMBN, CLDND2, TREML1, FUT5, KRT72, C2orf15, NKG7, TREM1, FOXE3, VILL, KCNA7, NOL4, ANKS4B, CAPN8, FAM187B, ASGR2, DLEU7, CFP,
ICOS, BTBD18, OR51B4, OLFM4, HYMAI, RGS7BP, GUCY2C, DIRAS1, PKLR, FLJ12825, P2RX3, ABO, GALR2, BTBD8, SPRR2G, LOC574538, NR5A1, AGBL1, MAGEL2, KLKB1, HOXB4, GALP, GPR84, LHX2, GZMA,
WNT8B, IFNW1, ZC3H11D, KRT12, HES7, ART5, AGRP, CCL25, OGN, MAGEC3, XKR4, TSSK4, WFDC10B, INGX, DEFB123, INSM1, HLA-DQB2, LPO, FOXR1, PIP5KL1, SLC4A10, TLR2, KRT84, ADIG, IL17RB,
LENEP, SIAH3, COL9A3, PDZD9, TMIE, TAS1R2, SLC36A1, TMEM59L, DPEP1, SLC6A20, PKHD1L1, PTH, S100A7, PRSS27, CYP4F8, IFNA21, RNF183, ILDR1, C19orf73, ATAD3C, SCN1A, SERPINA5, H2BC13, OR1G1, SEC14L3,
CELA1, TNFRSF17, PAX9, ANGPTL6, NTM, C1orf87, PCP2, KRTAP9-8, RNASE2CP, LYVE1, CRYBA2, C16orf54, NYX, GPHA2, LILRP2, LOC284798, FNDC8, DENND10, ITPKA, CHAT, B3GALT2, LMTK3, RDH12, C9orf57, TAS2R8,
MAJIN, FCGR1BP, UCN3, RDH16, CFAP126, FBXL22, TACR2, C16orf78, FN3K, ANO2, GNGT2, ZNF549, LIX1, TSGA13, AQP10, GCKR, ABCD2, RBP5, LACRT, LOC100288123, CABP7, GDAP1L1, RSPO4, KRTAP4-1, IL2,
TNF, NPEPPS, DOC2A, IGLON5, EXTL1, HSD3B1, PRAP1, GFRA3, AKR1D1, SCN3A, FREY1, CD69, MUC5B, REG1CP, SALL4, UGT8, RAET1E, SYCE2, ARID3B, LYPD1, KRT81, NPPA, KCNQ5, NLRP3, NR2E1
